Organism: Homo sapiens
Source: Enrichr library LINCS L1000 Chem Pert
Set type: genes differentially expressed after treatment with a drug or compound
Resource: https://clue.io/

Up-regulated or higher (64):
- ABCA5 (ATP binding cassette subfamily A member 5)
- ABCA6 (ATP binding cassette subfamily A member 6)
- ACAA2 (acetyl-CoA acyltransferase 2)
- ADAM17 (ADAM metallopeptidase domain 17)
- ADRA1A (adrenoceptor alpha 1A)
- AGRN (agrin)
- ALOX5AP (arachidonate 5-lipoxygenase activating protein)
- ANKRA2 (ankyrin repeat family A member 2)
- APEH (acylaminoacyl-peptide hydrolase)
- APOE (apolipoprotein E)
- ARF4 (ARF GTPase 4)
- ARHGEF10 (Rho guanine nucleotide exchange factor 10)
- ARIH1 (ariadne RBR E3 ubiquitin protein ligase 1)
- ATRAID (all-trans retinoic acid induced differentiation factor)
- BAZ2A (bromodomain adjacent to zinc finger domain 2A)
- BCL7C (BAF chromatin remodeling complex subunit BCL7C)
- BCLAF1 (BCL2 associated transcription factor 1)
- BHLHE40 (basic helix-loop-helix family member e40)
- BMP10 (bone morphogenetic protein 10)
- C1orf35 (chromosome 1 open reading frame 35)
- CAMK2B (calcium/calmodulin dependent protein kinase II beta)
- CAPN10 (calpain 10)
- CCL19 (C-C motif chemokine ligand 19)
- CCND2 (cyclin D2)
- CDC40 (cell division cycle 40)
- CDK17 (cyclin dependent kinase 17)
- CEP104 (centrosomal protein 104)
- CHRNA4 (cholinergic receptor nicotinic alpha 4 subunit)
- CLDN15 (claudin 15)
- COPZ1 (coat protein complex I subunit zeta 1)
- CTBP2 (C-terminal binding protein 2)
- CTNNAL1 (catenin alpha like 1)
- CYLD (CYLD lysine 63 deubiquitinase)
- DCTD (dCMP deaminase)
- DYRK2 (dual specificity tyrosine phosphorylation regulated kinase 2)
- EPOR (erythropoietin receptor)
- ERLIN1 (ER lipid raft associated 1)
- EXTL2 (exostosin like glycosyltransferase 2)
- FAM149B1 (family with sequence similarity 149 member B1)
- FAM234B (family with sequence similarity 234 member B)
- FGF5 (fibroblast growth factor 5)
- GRM5 (glutamate metabotropic receptor 5)
- HMX1 (H6 family homeobox 1)
- HTR5A (5-hydroxytryptamine receptor 5A)
- ID3 (inhibitor of DNA binding 3)
- IFNGR1 (interferon gamma receptor 1)
- KAT7 (lysine acetyltransferase 7)
- KCNK7 (potassium two pore domain channel subfamily K member 7)
- LAMB4 (laminin subunit beta 4)
- LIMCH1 (LIM and calponin homology domains 1)
- LOX (lysyl oxidase)
- MIS18A (MIS18 kinetochore protein A)
- NPR1 (natriuretic peptide receptor 1)
- NRG1 (neuregulin 1)
- PIGB (phosphatidylinositol glycan anchor biosynthesis class B)
- PNLIPRP2 (pancreatic lipase related protein 2 (gene/pseudogene))
- PTK2B (protein tyrosine kinase 2 beta)
- SH3BP5 (SH3 domain binding protein 5)
- SLC26A1 (solute carrier family 26 member 1)
- SYK (spleen associated tyrosine kinase)
- TBC1D1 (TBC1 domain family member 1)
- TMT1A (thiol methyltransferase 1A)
- ZNF443 (zinc finger protein 443)
- ZRSR2 (zinc finger CCCH-type, RNA binding motif and serine/arginine rich 2)

Down-regulated or lower (51):
- ACTB (actin beta)
- ADCY1 (adenylate cyclase 1)
- AKAP13 (A-kinase anchoring protein 13)
- ALDH3B1 (aldehyde dehydrogenase 3 family member B1)
- ALDOC (aldolase, fructose-bisphosphate C)
- AMD1 (adenosylmethionine decarboxylase 1)
- ANK1 (ankyrin 1)
- ANKRD2 (ankyrin repeat domain 2)
- ANO10 (anoctamin 10)
- ANXA3 (annexin A3)
- ARL1 (ARF like GTPase 1)
- ARRB2 (arrestin beta 2)
- ATP2A3 (ATPase sarcoplasmic/endoplasmic reticulum Ca2+ transporting 3)
- B3GALT1 (beta-1,3-galactosyltransferase 1)
- BCL6 (BCL6 transcription repressor)
- CALCRL (calcitonin receptor like receptor)
- CALR (calreticulin)
- CASKIN2 (CASK interacting protein 2)
- CD3G (CD3 gamma subunit of T-cell receptor complex)
- CD7 (CD7 molecule)
- CDC14A (cell division cycle 14A)
- CES3 (carboxylesterase 3)
- CIB2 (calcium and integrin binding family member 2)
- CLEC5A (C-type lectin domain containing 5A)
- CNOT4 (CCR4-NOT transcription complex subunit 4)
- COL4A6 (collagen type IV alpha 6 chain)
- CRK (CRK proto-oncogene, adaptor protein)
- CSNK1D (casein kinase 1 delta)
- CTNNA1 (catenin alpha 1)
- DHX9 (DExH-box helicase 9)
- DUSP3 (dual specificity phosphatase 3)
- EPRS1 (glutamyl-prolyl-tRNA synthetase 1)
- ERBB2 (erb-b2 receptor tyrosine kinase 2)
- ERC2-IT1 (ERC2 intronic transcript 1)
- FLJ42627 (uncharacterized LOC645644)
- FZD9 (frizzled class receptor 9)
- GAR1 (GAR1 ribonucleoprotein)
- HAND2 (heart and neural crest derivatives expressed 2)
- HCG4 (HLA complex group 4)
- LAGE3 (L antigen family member 3)
- LRRC41 (leucine rich repeat containing 41)
- LSR (lipolysis stimulated lipoprotein receptor)
- MNAT1 (MNAT1 component of CDK activating kinase)
- MYDGF (myeloid derived growth factor)
- MYL9 (myosin light chain 9)
- PGGHG (protein-glucosylgalactosylhydroxylysine glucosidase)
- SYPL1 (synaptophysin like 1)
- TM9SF3 (transmembrane 9 superfamily member 3)
- TOPBP1 (DNA topoisomerase II binding protein 1)
- WIPF2 (WAS/WASL interacting protein family member 2)
- ZNF451 (zinc finger protein 451)

Gene list: CPC017 MCF7 24H-sb 225002-10.0
